HSPG2
Homo sapiens, Harmonizome dataset LINCS L1000 CMAP CRISPR Knockout Consensus Signatures

heparan sulfate proteoglycan 2. This gene encodes the perlecan protein, which consists of a core protein to which three long chains of glycosaminoglycans (heparan sulfate or chondroitin sulfate) are attached. The perlecan protein is a large multidomain proteoglycan that binds to and cross-links many extracellular matrix components and cell-surface molecules. It has been shown that this protein interacts with laminin, prolargin, collagen type IV, FGFBP1, FBLN2, FGF7 and transthyretin, etc., and it plays essential roles in multiple biological activities. Perlecan is a key component of the vascular extracellular matrix, where it helps to maintain the endothelial barrier function. It is a potent inhibitor of smooth muscle cell proliferation and is thus thought to help maintain vascular homeostasis. It can also promote growth factor (e.g., FGF2) activity and thus stimulate endothelial growth and re-generation. It is a major component of basement membranes, where it is involved in the stabilization of other molecules as well as being involved with glomerular permeability to macromolecules and cell adhesion. Mutations in this gene cause Schwartz-Jampel syndrome type 1, Silverman-Handmaker type of dyssegmental dysplasia, and tardive dyskinesia. Alternative splicing of this gene results in multiple transcript variants. [provided by RefSeq, May 2014] (NCBI Entrez Gene Database, 3339)

Link: https://ncbi.nlm.nih.gov/gene/3339
Set type: gene perturbation
Association: gene-gene associations by differential expression of gene A following perturbation of gene B
Measurement: gene expression by L1000 assay

Increased expression (250):
KDM5D, HS2ST1, XPO7, S100A2, EIF1AY, COPS7A, A2M, AQP3, FCGBP, SRC, CXCL14, AKR1B10, SPINK5, LSM5, C1QB, MARCKS, RPS4Y1, LY6D, KRT6A, KRT5, FABP7, SUB1, TYRP1, CHGB, TMEM176A,
C1QA, KRT1, ITGAE, TMEM176B, TNS3, TXNDC9, SLC6A8, NUSAP1, DIO2, NELL2, GJA1, SELENOP, NR2F1, KRT6B, HEY1, LMO3, HOPX, KIF20A, TMEM45A, EML4, DPYSL3, COL4A6, GNLY, SLC16A1, CA2,
SPRR1B, SELENBP1, CXADR, ALAS2, SERPINB4, CDC42EP4, SLC47A1, DDX3Y, CLEC2B, MUC5B, CPS1, COL1A2, CASP1, BEX1, VSNL1, PEG3, NETO2, OLFM1, SERPINA1, GSTM2, PHB2, IFI16, SLC4A1, S100A7, S100A8,
CDCA4, AHSP, GSTA4, SERPINE2, NES, MEN1, VCAM1, CCR5, FERMT1, CTSB, LGALS13, CTSC, ANOS1, MSN, ARID4A, MARCKSL1, LYZ, FGFBP1, NCAM1, ACTB, AKR7A2, TMEM158, CTSE, LMNB1, CD93,
DUOX2, CREB3L1, ITGA6, CD8A, MAN2A1, ZDHHC6, ENO2, CLCA1, TYROBP, GIMAP5, PTCH1, CD2, ARHGDIB, MAOA, DLK1, ALDH3A1, WFDC1, LY86, USP9Y, SPTLC1, ABCG2, ALDH3A2, PTTG1, LRRC40, KLHDC8A,
DEFA5, ATP6V1B2, PCSK1, EPB42, DENND2B, KRT2, LAPTM5, ADGRL3, DIRAS3, SPARC, PRF1, IL2RB, SPARCL1, SLCO2B1, FRZB, SNCA, CRABP2, PRKACB, CX3CR1, SUSD4, GANAB, CTSZ, PAN2, RGS4, GSTM1,
LST1, TSPAN5, F8, SELL, CHRM3, IKBKE, ADCY2, SLC2A5, SERPINB5, SLC25A37, ADORA2B, CCL4, SRD5A1, SET, NUCKS1, CCNA2, PLPP3, CD3D, GREB1, RAPSN, CKAP2, CSTA, SUCLG2, PRC1, SERPINB3,
PBX1, GASK1B, CXCL9, SUMO3, APLP2, PNMA2, PSMD10, EDNRB, FBXO11, CEP15, TMEM14A, CH25H, NHERF1, ABR, OPA1, KLK13, TPI1, RPRM, LASP1, TOMM20, GCLM, PTPRN2, HLA-F, LAIR2, CD53,
H2AZ1, ANKS1B, IFITM3, AMMECR1, AK4, MDFIC, CLCN3, SPON2, CACNA2D2, SERPINF1, RBM8A, PARM1, NUDT21, FBXL7, TNFRSF1A, KBTBD11, CAMK2N1, GPM6A, MFHAS1, F13A1, PFN1, PGC, YWHAZ, ATP6V1D, THY1,
CAPZB, SRP72, ISCA1, AKR7A3, SLC25A24, GPAA1, BCHE, DYNC1LI2, SPRR1A, VBP1, SLCO2A1, SLITRK5, GBP1, NQO1, LYPD3, SLC2A4RG, THAP12, UBE2N, TMCC2, MPDU1, ARB2A, SPINK4, PRKCB, SCAMP1, SRSF1

Decreased expression (250):
FIS1, HSPA1A, ATF3, PROM1, COMP, ARHGAP29, SLC1A1, G0S2, AZGP1, CYP1B1, CHAC1, ADIRF, XIC, KRT19, DCN, POLR2D, COBL, PLAAT3, NT5E, EPCAM, ANXA3, SCGB2A1, SSBP2, COX7A1, TSPAN8,
INHBA, GULP1, DMTF1, VNN1, CLDN4, AREG, C14orf132, ASNS, IGFBP6, MFAP5, AKAP9, CLEC3B, CALB1, MYO6, CRYAB, KDELR3, ZDHHC11, ADO, RHOD, BTF3P11, STC2, TMC5, CLU, BEX4, TPD52L1,
CLIC5, SC5D, DOCK9, ABCA8, MET, SAMD4A, SFRP4, F2RL1, PMM2, THBS3, SCGB1D2, GPRC5A, GRAMD1C, TSPYL5, RAB9A, TFPI2, AKAP12, ANXA1, MGLL, ADD3, ADAMTS1, DPP4, GRAMD2B, PCK1, PERP,
LUM, IFI6, SMC1A, VAMP8, MNAT1, BIK, INPP4B, LRRC15, NRBF2, PRG4, MT1M, BPHL, CLDN7, HMGA1, ECM2, PDE4DIP, MYB, COL14A1, GADD45A, RECK, HERPUD1, CRP, CYFIP2, SLC12A2, CCL15,
GREM1, TMBIM1, DEFB1, HTATIP2, FTH1, PTGES, TCIM, BAZ2B, CRISP3, CITED2, COCH, CTH, EFHD1, TIMP3, SULF1, DPT, SAV1, CLDN3, FRMD4B, EFEMP1, NSUN5, IL1R1, BIRC3, RRAGD, PENK,
ADIPOQ, KRT23, ICAM2, VTCN1, CASP2, MPHOSPH8, GPX7, HNRNPL, RHBDF1, SYNE1, IPO13, ZNHIT1, LAMB3, ZNF165, STK39, MMP3, SOD2, ASPN, PXDC1, PRRG1, PLK2, NR4A2, COL9A2, CUX1, LCN2,
LRRFIP1, GPX4, ZNF281, ALDH1A3, APOD, NUDT4, PKP4, ANXA4, MDK, CFB, MAP1LC3B, ISLR, SPINT1, BTK, GEM, CALCOCO2, SPRED2, LARP6, STK26, PFDN2, MYH10, MECOM, XPNPEP1, CD55, WSB1,
EIF6, CFH, PELI1, ASAP2, PRELP, ZSCAN18, AEBP1, GRB7, SLC2A10, MZB1, AHSA1, FKBP11, TNFRSF12A, NPIPB3, CCNG2, TIPARP, ZNF394, CXCL2, RAB40B, EXOSC4, CXCL8, CDA, ELF3, LPAR1, ZKSCAN1,
SGK1, GRB14, CDCP1, ATF4, PPP1R7, ARMCX1, FADS3, ITGBL1, GALNT3, IER5, ISYNA1, CEBPG, IGF2BP3, TSPAN13, BMP2, CAV2, OFD1, SLC38A1, FOLR1, CASP10, HECA, PDGFRA, FEZ1, SLC2A6, PRKCZ,
CHI3L1, CLC, BUD31, AUTS2, HDLBP, WIPI1, TSPAN1, SCGB2A2, UCHL1, PRSS8, KDM6A, FXYD2, MAP1A, TWNK, MCM7, NELFE, JUP, PKD2, LTBP2, SOX9, ANKRD11, AGR2, VPS37B, ABHD11, KIAA0040
